Experiment: DUX4 OE HUMAN GSE33799 CREEDSID GENE 1429 UP
Species: Homo sapiens
Database: ChEA3 benchmark signatures
Content: genes that go up after a single transcription factor is knocked out, knocked down or overexpressed (GEO study)

Genes (451):
ABCA1, ACTR5, ADNP2, ADPGK, AEN, AHR, AKAP17A, ALYREF, AMACR, ANKRD10, APBB1IP, ARC, ARFGEF2, ARGLU1, ARHGEF3, ARID3B, ARIH1, ART3, ATG14, ATOSA, AURKAP1, AVPI1, B3GNT2, BAMBI, BORA,
BRD2, BRIX1, BST2, BTAF1, BTG1, BUD31, BZW2, C1QTNF3, CA2, CASP6, CBLL1, CBX4, CCDC59, CCK, CCL20, CCNA1, CCNC, CCNJ, CCNT1, CD55, CDKN2AIP, CELF1, CEP78, CFAP20, CHST7,
CIRSR, CLK1, CLP1, CLPX, CPSF4L, CRLF3, CSAG3, CTR9, CWC15, CWC25, CXADR, CXCR4, CYB5R4, DBNDD2, DBR1, DCP1A, DDIAS, DDX24, DDX47, DEFB103A, DEFB103B, DENND2C, DNAJA1, DNAJB1, DNAJB9,
DNAJC25, DNAJC3, DRAXIN, DUSP12, DUSP5, DYNC2H1, DYNLL2, EAF1, ECD, EGLN1, EGR1, EIF1, EIF4A3, ELL2, ELOA, ELOF1, ELOVL4, ENC1, ENTPD8, ENTREP1, EOMES, EPSTI1, ETFA, EXOSC10, EYA3,
FAM107B, FAM133B, FAM133CP, FAM32A, FAM43A, FAM53C, FAM90A1, FAM91A1, FASTKD5, FBXL12, FBXL20, FBXO28, FBXO33, FBXO6, FGFR3, FLNA, FOS, FRAT2, FRG2B, GCC1, GJA1, GNG11, GOLGB1, GPBAR1, GPR37,
GSK3B, GSPT2, GTF2B, GTF2F1, H2AC18, H2AC19, H2AC20, H2AC6, H2BC11, H2BC12, H2BC21, H2BC5, H3C15, H4C8, HBA1, HBA2, HBEGF, HELZ2, HERC5, HERC6, HEY1, HIC2, HLA-E, HNRNPCL1, HNRNPCL2,
HOXB2, HSPA1A, HSPA1B, HSPA2, HSPA8, HSPB3, HSPH1, ID2, IFI27, IFI44, IFI44L, IFI6, IFIH1, IFIT1, IFIT2, IFIT3, IFITM1, IFRD1, ILF2, INO80C, INSM1, IRF7, IRF9, ISG15, ISOC1,
IST1, ITPR1, JUP, KANSL2, KATNA1, KBTBD8, KCNH4, KDM5B, KDM6A, KHDC1, KHDC1L, KHDC4, KHSRP, KIF21A, KLHL15, KPNA2, LACC1, LINC00092, LMO4, LSG1, LTV1, LYAR, MAD2L1BP, MAST4, MBD3L2,
MBD3L3, MBD3L4, MBD3L5, MBIP, MCCC1, MED10, MED26, MED6, MEX3C, MICU1, MIR2278, MMADHC, MRAP2, MRPL49, MRPS22, MRPS30, MX1, MYC, MYLIP, MYO6, NAMPT, NCOA7, NDEL1, NDUFAF7, NECTIN3,
NEFH, NEFM, NEUROG2, NFYA, NGDN, NGLY1, NKIRAS1, NOL11, NOLC1, NOP58, NRBF2, NRDE2, NT5C1B, NUP50, NUP54, NXF1, OCIAD2, ODC1, OR2T34, OSBPL8, OXR1, PABPN1, PANX2, PARP9, PCNX1,
PDLIM1, PDRG1, PDSS1, PDZD8, PEG10, PELI1, PELI2, PELO, PFKFB3, PHAX, PIM1, PITHD1, PITX1, PLAAT4, PLEKHA3, PLSCR1, PMAIP1, PNN, PNO1, PNP, POM121C, PPP1R14C, PPP1R15A, PPP2R5E, PPTC7,
PRAMEF1, PRAMEF10, PRAMEF11, PRAMEF12, PRAMEF15, PRAMEF17, PRAMEF19, PRAMEF2, PRAMEF20, PRAMEF4, PRAMEF5, PRAMEF6, PRAMEF7, PRAMEF8, PRAMEF9, PRPF18, PRR4, PSMD12, PSPN, PTGER4, PTGR1, PTP4A1, PTPN21, PUM1, PUM3,
RAB11FIP1, RAB6B, RALGAPB, RASD1, RBBP6, RBM14, RBM7, REC114, RFPL1, RFPL1S, RFPL2, RFPL3, RFPL4A, RFPL4B, RGCC, RGS2, RGS4, RHOB, RHPN2, RIT1, RLF, RMRP, RN7SK, RNA5S9, RND3,
RNF122, RNGTT, RNU6-1, RNU6-15P, RNU6ATAC, RPPH1, RRAD, RRN3, RRP15, RSRP1, RYBP, SAFB2, SAMD8, SAMD9, SAT1, SBNO1, SCYL2, SDCBP, SDE2, SDF2, SEC61A2, SERTAD1, SF3B4, SFT2D2, SGCG,
SGK1, SGSH, SH3GL2, SIAH1, SIRT1, SLC25A44, SLC2A14, SLC2A3, SLC34A2, SLC35F3, SLC3A1, SLC40A1, SLC49A4, SLIT2, SLU7, SMU1, SNAR-A1, SNHG1, SNIP1, SNORA80A, SNORD56, SNORD68, SNORD95, SNRPB2, SON,
SOX4, SOX9, SPRY2, SPTY2D1, SRP19, SRPX, SRRT, SRSF8, STAT1, STK3, STX3, STX6, SUSD2, SYNJ1, TAF4B, TAF7, TBPL1, TENT5A, TENT5C, TERF2IP, TESK2, TFAM, TFB2M, TFIP11, TFRC,
THOC5, TIPARP, TMED7, TMEM100, TMEM185A, TMEM244, TP53BP2, TPRX1, TRAPPC2B, TRIM43, TRIM43B, TRIM48, TRIM49, TRIM49C, TRIM49D1, TRIM49D2, TRIM51, TRIM64, TRIM64C, TRMT9B, USP29, USP3, USP33, USPL1, UTP6,
VCPKMT, VGF, WDR45B, WDR47, YARS2, YRDC, YTHDC1, YY1, ZFAND2A, ZFAND5, ZIK1, ZNF214, ZNF217, ZNF256, ZNF263, ZNF280A, ZNF296, ZNF622, ZNF705A, ZNF705D, ZNF705EP, ZNF721, ZNF845, ZNHIT6, ZSCAN4,
ZSCAN5B
